Gene set: LJP006 MDAMB231 24H-BMS-345541-10
Species: Homo sapiens
Database: Enrichr library LINCS L1000 Chem Pert
Set type: genes differentially expressed after treatment with a drug or compound
Resource: https://clue.io/

Up-regulated or higher (103):
NR4A1, RARRES2, SPARCL1, FGFR3, CCL20, CSTA, COL6A1, IL13RA2, FOS, RBP4, RNF43, IGFBP2, ATF3, HIP1, ALDH5A1, MAGEA3, IL2RG, PTGDS, MEIS1, LUM, ENPP2, CREB1, SLCO3A1, DKK3, CES1,
SPARC, ABCA8, IGFBP3, ADAMTS1, SMYD3, PEG3, ST6GALNAC2, DHCR24, EGFL6, FOSB, HOXA10, FRY, PTGS1, ADIRF, CLU, QPRT, MAGEA12, ITM2A, PPFIBP1, CXADR, CXCL2, PRELP, C7, CAV1, KCNJ8,
ADH1B, ASPN, CFI, MXRA5, A2M, RBP1, BTG2, PIK3C2B, MAGEA6, MEIS2, NHERF1, CLIC5, HTRA1, NEFL, ERBB4, GUSBP3, TYROBP, LAMP5, HES1, GUCY1A1, TF, CPB1, XIST, RGS5, PERP,
EXPH5, FOXF1, CADM1, GPNMB, WNT5A, TSPAN7, KLHL24, SERPINF1, IL1R1, COL1A2, ZNF652, C1S, SERPING1, COL5A2, FEZ1, STC1, GADD45B, SCD5, ENC1, C3, EGR1, PTGS2, SULF1, SLC16A7, FHL1,
COL4A5, GUCY1B1, FOLH1

Down-regulated or lower (70):
- XPO7 (exportin 7)
- RASA1 (RAS p21 protein activator 1)
- FOSL1 (FOS like 1, AP-1 transcription factor subunit)
- USP22 (ubiquitin specific peptidase 22)
- SLC16A3 (solute carrier family 16 member 3)
- OPN3 (opsin 3)
- MTCL1 (microtubule crosslinking factor 1)
- CALML5 (calmodulin like 5)
- NUP62 (nucleoporin 62)
- GJA1 (gap junction protein alpha 1)
- YBX3 (Y-box binding protein 3)
- MARCKS (myristoylated alanine rich protein kinase C substrate)
- F2RL1 (F2R like trypsin receptor 1)
- SERPINB9 (serpin family B member 9)
- PTX3 (pentraxin 3)
- SERPINB4 (serpin family B member 4)
- ATP1B1 (ATPase Na+/K+ transporting subunit beta 1)
- JADE2 (jade family PHD finger 2)
- CBR3 (carbonyl reductase 3)
- CDKN2A (cyclin dependent kinase inhibitor 2A)
- YTHDF1 (YTH N6-methyladenosine RNA binding protein F1)
- RNPS1 (RNA binding protein with serine rich domain 1)
- ECPAS (Ecm29 proteasome adaptor and scaffold)
- KIF2C (kinesin family member 2C)
- IMPA2 (inositol monophosphatase 2)
- AURKA (aurora kinase A)
- SET (SET nuclear proto-oncogene)
- IGFBP5 (insulin like growth factor binding protein 5)
- DNAJB1 (DnaJ heat shock protein family (Hsp40) member B1)
- EZH2 (enhancer of zeste 2 polycomb repressive complex 2 subunit)
- TCN1 (transcobalamin 1)
- TNFRSF10B (TNF receptor superfamily member 10b)
- ENTPD4 (ectonucleoside triphosphate diphosphohydrolase 4)
- C2CD5 (C2 calcium dependent domain containing 5)
- PMP22 (peripheral myelin protein 22)
- PPP2R5E (protein phosphatase 2 regulatory subunit B'epsilon)
- S100A7 (S100 calcium binding protein A7)
- CYP1B1 (cytochrome P450 family 1 subfamily B member 1)
- TIMM9 (translocase of inner mitochondrial membrane 9)
- SOX9 (SRY-box transcription factor 9)
- RAPGEF2 (Rap guanine nucleotide exchange factor 2)
- CEACAM6 (CEA cell adhesion molecule 6)
- UGCG (UDP-glucose ceramide glucosyltransferase)
- DDX3Y (DEAD-box helicase 3 Y-linked)
- SPP1 (secreted phosphoprotein 1)
- TNPO1 (transportin 1)
- S100A2 (S100 calcium binding protein A2)
- TXLNA (taxilin alpha)
- CALM1 (calmodulin 1)
- TFAP2C (transcription factor AP-2 gamma)
- SMAD3 (SMAD family member 3)
- LASP1 (LIM and SH3 protein 1)
- CCND1 (cyclin D1)
- CCNA2 (cyclin A2)
- CEACAM5 (CEA cell adhesion molecule 5)
- AKR1B10 (aldo-keto reductase family 1 member B10)
- CDC20 (cell division cycle 20)
- ARF6 (ARF GTPase 6)
- USP1 (ubiquitin specific peptidase 1)
- AP2B1 (adaptor related protein complex 2 subunit beta 1)
- USP7 (ubiquitin specific peptidase 7)
- PHLDA1 (pleckstrin homology like domain family A member 1)
- BTG1 (BTG anti-proliferation factor 1)
- HSPA8 (heat shock protein family A (Hsp70) member 8)
- CDC25B (cell division cycle 25B)
- PKM (pyruvate kinase M1/2)
- ATP1A1 (ATPase Na+/K+ transporting subunit alpha 1)
- PLAC8 (placenta associated 8)
- BLMH (bleomycin hydrolase)
- PFKP (phosphofructokinase, platelet)
